Organism: Homo sapiens
Source: DSigDB
Evidence: expression signature from Connectivity Map microarrays

Down in HL60 cells (17):
GTSE1 SLC35F6 EPB41L3 CNOT8 ASPM TOP2A LPAR6 CENPA CCNB1 CCL2 CENPE CDC20 DLGAP5 PSRC1 ZEB1 CYP1B1 TMEM123

Up in HL60 cells (6):
- NFIL3 (nuclear factor, interleukin 3 regulated)
- HCAR3 (hydroxycarboxylic acid receptor 3)
- PTGS2 (prostaglandin-endoperoxide synthase 2)
- PHLDA1 (pleckstrin homology like domain family A member 1)
- TNFAIP6 (TNF alpha induced protein 6)
- ATF3 (activating transcription factor 3)

Down in MCF7 cells (104):
- TTK (TTK protein kinase)
- KIF20A (kinesin family member 20A)
- EPHA4 (EPH receptor A4)
- PABPN1 (poly(A) binding protein nuclear 1)
- PLK1 (polo like kinase 1)
- TOP2A (DNA topoisomerase II alpha)
- KIF15 (kinesin family member 15)
- CYP1B1 (cytochrome P450 family 1 subfamily B member 1)
- CCNB1 (cyclin B1)
- TPX2 (TPX2 microtubule nucleation factor)
- TROAP (trophinin associated protein)
- RCC1 (regulator of chromosome condensation 1)
- GINS1 (GINS complex subunit 1)
- MKI67 (marker of proliferation Ki-67)
- BCL2L2-PABPN1 (BCL2L2-PABPN1 readthrough)
- TNS3 (tensin 3)
- HJURP (Holliday junction recognition protein)
- ASPM (assembly factor for spindle microtubules)
- PRPF38B (pre-mRNA processing factor 38B)
- ZNF652 (zinc finger protein 652)
- TRAF5 (TNF receptor associated factor 5)
- NDC80 (NDC80 kinetochore complex component)
- CENPF (centromere protein F)
- VAV3 (vav guanine nucleotide exchange factor 3)
- KIFC1 (kinesin family member C1)
- UTP18 (UTP18 small subunit processome component)
- NR2F2 (nuclear receptor subfamily 2 group F member 2)
- BCL3 (BCL3 transcription coactivator)
- UBE2C (ubiquitin conjugating enzyme E2 C)
- KIF23 (kinesin family member 23)
- SYNCRIP (synaptotagmin binding cytoplasmic RNA interacting protein)
- CDKN2C (cyclin dependent kinase inhibitor 2C)
- PPM1B (protein phosphatase, Mg2+/Mn2+ dependent 1B)
- PCIF1 (phosphorylated CTD interacting factor 1)
- NUSAP1 (nucleolar and spindle associated protein 1)
- RBM25 (RNA binding motif protein 25)
- HIVEP1 (HIVEP zinc finger 1)
- USP46 (ubiquitin specific peptidase 46)
- NFYB (nuclear transcription factor Y subunit beta)
- HNRNPDL (heterogeneous nuclear ribonucleoprotein D like)
- MED21 (mediator complex subunit 21)
- MBNL1 (muscleblind like splicing regulator 1)
- TFAP2A (transcription factor AP-2 alpha)
- BUB1 (BUB1 mitotic checkpoint serine/threonine kinase)
- PNN (pinin, desmosome associated protein)
- H3-3A (H3.3 histone A)
- FASTKD5 (FASTK mitochondrial RNA regulator 5)
- BUB1B (BUB1 mitotic checkpoint serine/threonine kinase B)
- CHORDC1 (cysteine and histidine rich domain containing 1)
- KIF11 (kinesin family member 11)
- SLC35F6 (solute carrier family 35 member F6)
- BAX (BCL2 associated X, apoptosis regulator)
- KIF14 (kinesin family member 14)
- RACGAP1 (Rac GTPase activating protein 1)
- HMMR (hyaluronan mediated motility receptor)
- SPC25 (SPC25 component of NDC80 kinetochore complex)
- CYP1A1 (cytochrome P450 family 1 subfamily A member 1)
- PRP4K (pre-mRNA processing factor kinase PRP4K)
- RHOBTB3 (Rho related BTB domain containing 3)
- CENPA (centromere protein A)
- E2F8 (E2F transcription factor 8)
- CENPE (centromere protein E)
- BORA (BORA aurora kinase A activator)
- TACC3 (transforming acidic coiled-coil containing protein 3)
- ESPL1 (extra spindle pole bodies like 1, separase)
- ZCCHC2 (zinc finger CCHC-type containing 2)
- UGDH (UDP-glucose 6-dehydrogenase)
- SMNDC1 (survival motor neuron domain containing 1)
- TCERG1 (transcription elongation regulator 1)
- JMJD6 (jumonji domain containing 6, arginine demethylase and lysine hydroxylase)
- AP1S1 (adaptor related protein complex 1 subunit sigma 1)
- MCM3AP-AS1 (MCM3AP antisense RNA 1)
- SLC6A14 (solute carrier family 6 member 14)
- ELK4 (ETS transcription factor ELK4)
- PIMREG (PICALM interacting mitotic regulator)
- DEPDC1 (DEP domain containing 1)
- BAMBI (BMP and activin membrane bound inhibitor)
- DLGAP5 (DLG associated protein 5)
- CCNA2 (cyclin A2)
- CDC20 (cell division cycle 20)
- MCMBP (minichromosome maintenance complex binding protein)
- GTSE1 (G2 and S-phase expressed 1)
- UBE2S (ubiquitin conjugating enzyme E2 S)
- CCNF (cyclin F)
- CHKA (choline kinase alpha)
- BRINP3 (BMP/retinoic acid inducible neural specific 3)
- TRPS1 (transcriptional repressor GATA binding 1)
- AURKA (aurora kinase A)
- HIRA (histone cell cycle regulator)
- H3-3B (H3.3 histone B)
- ID1 (inhibitor of DNA binding 1)
- MIR4738 (microRNA 4738)
- PSRC1 (proline and serine rich coiled-coil 1)
- MEX3D (mex-3 RNA binding family member D)
- CDCA3 (cell division cycle associated 3)
- PPP3R1 (protein phosphatase 3 regulatory subunit B, alpha)
- CKS2 (CDC28 protein kinase regulatory subunit 2)
- PRC1 (protein regulator of cytokinesis 1)
- PBX3 (PBX homeobox 3)
- PIP5K1A (phosphatidylinositol-4-phosphate 5-kinase type 1 alpha)
- MAT2A (methionine adenosyltransferase 2A)
- ARHGAP11A (Rho GTPase activating protein 11A)
- CDCA8 (cell division cycle associated 8)
- KPNA2 (karyopherin subunit alpha 2)

Up in MCF7 cells (63):
- PCYOX1L (prenylcysteine oxidase 1 like)
- CDKN1A (cyclin dependent kinase inhibitor 1A)
- PNRC1 (proline rich nuclear receptor coactivator 1)
- BBS1 (Bardet-Biedl syndrome 1)
- TNFRSF10B (TNF receptor superfamily member 10b)
- DDIT4 (DNA damage inducible transcript 4)
- FDXR (ferredoxin reductase)
- SESN1 (sestrin 1)
- MR1 (major histocompatibility complex, class I-related)
- IER5 (immediate early response 5)
- KLHL24 (kelch like family member 24)
- FOXO3B (forkhead box O3B)
- H3C3 (H3 clustered histone 3)
- ASNS (asparagine synthetase (glutamine-hydrolyzing))
- H3C7 (H3 clustered histone 7)
- NEAT1 (nuclear paraspeckle assembly transcript 1)
- KRCC1 (lysine rich coiled-coil 1)
- PCK2 (phosphoenolpyruvate carboxykinase 2, mitochondrial)
- COQ8A (coenzyme Q8A)
- HERPUD1 (homocysteine inducible ER protein with ubiquitin like domain 1)
- H3C2 (H3 clustered histone 2)
- GPR87 (G protein-coupled receptor 87)
- FAS (Fas cell surface death receptor)
- CDKL3 (cyclin dependent kinase like 3)
- SLC7A11 (solute carrier family 7 member 11)
- H3C4 (H3 clustered histone 4)
- H3C10 (H3 clustered histone 10)
- ANKRA2 (ankyrin repeat family A member 2)
- CES2 (carboxylesterase 2)
- DDIT3 (DNA damage inducible transcript 3)
- PMAIP1 (phorbol-12-myristate-13-acetate-induced protein 1)
- DNAJB9 (DnaJ heat shock protein family (Hsp40) member B9)
- MIR612 (microRNA 612)
- PPM1D (protein phosphatase, Mg2+/Mn2+ dependent 1D)
- SMOX (spermine oxidase)
- H2BC21 (H2B clustered histone 21)
- WIPI1 (WD repeat domain, phosphoinositide interacting 1)
- BTG2 (BTG anti-proliferation factor 2)
- TP53I3 (tumor protein p53 inducible protein 3)
- JUND (JunD proto-oncogene, AP-1 transcription factor subunit)
- FOXO1 (forkhead box O1)
- N4BP2L2 (NEDD4 binding protein 2 like 2)
- DNAJB1 (DnaJ heat shock protein family (Hsp40) member B1)
- GDF15 (growth differentiation factor 15)
- TXNIP (thioredoxin interacting protein)
- H3C1 (H3 clustered histone 1)
- TAP1 (transporter 1, ATP binding cassette subfamily B member)
- PAQR6 (progestin and adipoQ receptor family member 6)
- NMRK1 (nicotinamide riboside kinase 1)
- TNFRSF10C (TNF receptor superfamily member 10c)
- SH3BGR (SH3 domain binding glutamate rich protein)
- FOSL2 (FOS like 2, AP-1 transcription factor subunit)
- FOXO3 (forkhead box O3)
- ATF3 (activating transcription factor 3)
- CHAC1 (ChaC glutathione specific gamma-glutamylcyclotransferase 1)
- HSPA6 (heat shock protein family A (Hsp70) member 6)
- H3C8 (H3 clustered histone 8)
- GADD45A (growth arrest and DNA damage inducible alpha)
- H3C12 (H3 clustered histone 12)
- H3C6 (H3 clustered histone 6)
- MDM2 (MDM2 proto-oncogene)
- GADD45B (growth arrest and DNA damage inducible beta)
- H3C11 (H3 clustered histone 11)

Down in PC3 cells (42):
ABO AREG AURKA BORA BRAP CENPA CENPE CXCL8 CYP1B1 DMP1 GTPBP4 H1-3 HABP4 HIPK2 HMGA2 IFT74 IGF2BP3 IL1B JMJD6 KIF23 LILRB2 LMNB1 MIS18BP1 MUC5B PDX1
PHF2 PHF3 PLK1 POLH PRB1 PRP4K PSRC1 SLC35F6 SP100 SRSF3 SSX1 TFAP2A THBS1 TOP2A UTP14A XYLB ZFR

Up in PC3 cells (35):
- SLC2A10 (solute carrier family 2 member 10)
- ATF4 (activating transcription factor 4)
- H2BC4 (H2B clustered histone 4)
- CCNE2 (cyclin E2)
- LOC157562
- MIR612 (microRNA 612)
- MYB (MYB proto-oncogene, transcription factor)
- TM2D3 (TM2 domain containing 3)
- H2AC8 (H2A clustered histone 8)
- H2AC4 (H2A clustered histone 4)
- ATP10D (ATPase phospholipid transporting 10D (putative))
- KLHL24 (kelch like family member 24)
- DNAJB9 (DnaJ heat shock protein family (Hsp40) member B9)
- RXYLT1 (ribitol xylosyltransferase 1)
- H2BC7 (H2B clustered histone 7)
- PMAIP1 (phorbol-12-myristate-13-acetate-induced protein 1)
- H2BC6 (H2B clustered histone 6)
- HERPUD1 (homocysteine inducible ER protein with ubiquitin like domain 1)
- NCALD (neurocalcin delta)
- JUNB (JunB proto-oncogene, AP-1 transcription factor subunit)
- ATF3 (activating transcription factor 3)
- KRCC1 (lysine rich coiled-coil 1)
- CCDC85B (coiled-coil domain containing 85B)
- SAT1 (spermidine/spermine N1-acetyltransferase 1)
- CDC6 (cell division cycle 6)
- CHAC1 (ChaC glutathione specific gamma-glutamylcyclotransferase 1)
- SLC7A11 (solute carrier family 7 member 11)
- H2BC8 (H2B clustered histone 8)
- ASNS (asparagine synthetase (glutamine-hydrolyzing))
- NEAT1 (nuclear paraspeckle assembly transcript 1)
- SERPINI1 (serpin family I member 1)
- H2BC10 (H2B clustered histone 10)
- PPM1B (protein phosphatase, Mg2+/Mn2+ dependent 1B)
- MSMO1 (methylsterol monooxygenase 1)
- LDLR (low density lipoprotein receptor)

Compound: resveratrol
